Organism: Homo sapiens
Source: Harmonizome dataset Tahoe Therapeutics Tahoe 100M Perturbation Atlas
Set type: drug perturbation
Association: gene-drug perturbation associations by differential expression of gene following drug perturbation
Measurement: gene expression by RNA-seq

Increased expression (100):
CD55, VIM, LDHA, HSP90AA1, POTEF, TPT1, RPS6, RPS4X, PRKN, PITPNC1, INHBA, CXCL8, ANTXR1, FMNL2, RPS19, KRT19, RPL3, RPLP1, RPL19, DOCK4, GAPDH, RPS12, HERC4, LSAMP, ABL2,
DYNC1H1, CDH13, CREB5, TGFBR1, RPL37, PTPRM, MAML3, ASTN2, MCL1, EXT1, RPLP0, FLNA, RPS8, RPL34, TPM4, NCOR2, P3H2, SH3KBP1, ACTG1, SMOC1, FLNB, RPL26, RAPH1, SOX4, HNRNPA1,
SQSTM1, DPP10, TNFAIP3, SMAD2, RPS23, RACK1, RPS14, LRRFIP1, RPS17, STC1, ESM1, AKAP13, CD44, CTIF, RPL31, TPM3, DCBLD2, EEF1G, CXCL1, MSN, NTN4, PRSS23, SLC44A1, OXSR1, EZR,
RPS3, RPL7A, FTH1, DPYSL2, IMMP2L, HLA-A, RPL9, MYO10, RPL18, ZFHX3, PGM2L1, MAP7, CTSL, WARS1, NRG1, RPS27, PSD3, RPL36, TENM2, TMSB10, NRXN3, AGAP1, XYLT1, ITGA2, RPL11

Decreased expression (100):
- HSPA5 (heat shock protein family A (Hsp70) member 5)
- EFNA5 (ephrin A5)
- CDH11 (cadherin 11)
- NAMPT (nicotinamide phosphoribosyltransferase)
- ASPH (aspartate beta-hydroxylase)
- PDE10A (phosphodiesterase 10A)
- TXNRD1 (thioredoxin reductase 1)
- PCBP3 (poly(rC) binding protein 3)
- MDM2 (MDM2 proto-oncogene)
- ELL2 (elongation factor for RNA polymerase II 2)
- HSP90B1 (heat shock protein 90 beta family member 1)
- NPAS2 (neuronal PAS domain protein 2)
- SEMA3A (semaphorin 3A)
- ZC3HAV1 (zinc finger CCCH-type containing, antiviral 1)
- OGA (O-GlcNAcase)
- RPS27A (ribosomal protein S27a)
- SLC7A11 (solute carrier family 7 member 11)
- SCD (stearoyl-CoA desaturase)
- RASSF8 (Ras association domain family member 8)
- GDA (guanine deaminase)
- SMYD3 (SET and MYND domain containing 3)
- NCOA7 (nuclear receptor coactivator 7)
- COL8A1 (collagen type VIII alpha 1 chain)
- NEK7 (NIMA related kinase 7)
- NPM1 (nucleophosmin 1)
- RBM39 (RNA binding motif protein 39)
- SRPK2 (SRSF protein kinase 2)
- FN1 (fibronectin 1)
- USP9X (ubiquitin specific peptidase 9 X-linked)
- ADGRB3 (adhesion G protein-coupled receptor B3)
- CTSC (cathepsin C)
- BRWD3 (bromodomain and WD repeat domain containing 3)
- COL5A2 (collagen type V alpha 2 chain)
- UBC (ubiquitin C)
- TOP2A (DNA topoisomerase II alpha)
- RTN4 (reticulon 4)
- PM20D1 (peptidase M20 domain containing 1)
- AVL9 (AVL9 cell migration associated)
- NF1 (neurofibromin 1)
- PBX1 (PBX homeobox 1)
- CYP1B1 (cytochrome P450 family 1 subfamily B member 1)
- RERE (arginine-glutamic acid dipeptide repeats)
- DPYD (dihydropyrimidine dehydrogenase)
- SLC39A8 (solute carrier family 39 member 8)
- ZNF292 (zinc finger protein 292)
- MGAT5 (alpha-1,6-mannosylglycoprotein 6-beta-N-acetylglucosaminyltransferase)
- VCL (vinculin)
- KDM3A (lysine demethylase 3A)
- MON2 (MON2 regulator of endosome-to-Golgi trafficking)
- AOPEP (aminopeptidase O (putative))
- BIRC6 (baculoviral IAP repeat containing 6)
- IGF2BP3 (insulin like growth factor 2 mRNA binding protein 3)
- ABCC2 (ATP binding cassette subfamily C member 2)
- PLCB1 (phospholipase C beta 1)
- TM9SF3 (transmembrane 9 superfamily member 3)
- ITGB1 (integrin subunit beta 1)
- BTAF1 (B-TFIID TATA-box binding protein associated factor 1)
- RBMS3 (RNA binding motif single stranded interacting protein 3)
- MAML2 (mastermind like transcriptional coactivator 2)
- PTGR1 (prostaglandin reductase 1)
- UBR5 (ubiquitin protein ligase E3 component n-recognin 5)
- TBC1D19 (TBC1 domain family member 19)
- TNPO1 (transportin 1)
- WDR26 (WD repeat domain 26)
- AKT3 (AKT serine/threonine kinase 3)
- PDIA4 (protein disulfide isomerase family A member 4)
- FNDC3B (fibronectin type III domain containing 3B)
- GOLGA4 (golgin A4)
- NBAS (NBAS subunit of NRZ tethering complex)
- LUC7L2 (LUC7 like 2, pre-mRNA splicing factor)
- METTL15 (methyltransferase 15, mitochondrial 12S rRNA N4-cytidine)
- DDX3Y (DEAD-box helicase 3 Y-linked)
- RAB10 (RAB10, member RAS oncogene family)
- KDM6A (lysine demethylase 6A)
- TNFRSF19 (TNF receptor superfamily member 19)
- CARD16 (caspase recruitment domain family member 16)
- PNISR (PNN interacting serine and arginine rich protein)
- ANXA1 (annexin A1)
- ATXN2 (ataxin 2)
- MBD5 (methyl-CpG binding domain protein 5)
- PUM2 (pumilio RNA binding family member 2)
- STRN3 (striatin 3)
- BCAS3 (BCAS3 microtubule associated cell migration factor)
- CNOT2 (CCR4-NOT transcription complex subunit 2)
- SERPINB2 (serpin family B member 2)
- ENAH (ENAH actin regulator)
- SPOCK1 (SPARC (osteonectin), cwcv and kazal like domains proteoglycan 1)
- TGFBI (transforming growth factor beta induced)
- SPRED2 (sprouty related EVH1 domain containing 2)
- MAP3K2 (mitogen-activated protein kinase kinase kinase 2)
- MARCHF6 (membrane associated ring-CH-type finger 6)
- KYNU (kynureninase)
- PDIA6 (protein disulfide isomerase family A member 6)
- COG5 (component of oligomeric golgi complex 5)
- LPGAT1 (lysophosphatidylglycerol acyltransferase 1)
- AHR (aryl hydrocarbon receptor)
- HIBADH (3-hydroxyisobutyrate dehydrogenase)
- AFG2A (AAA ATPase AFG2A)
- HIF1A (hypoxia inducible factor 1 subunit alpha)
- SOD2 (superoxide dismutase 2)

Gene set: vincristine_NCI-H460
vincristine perturbation in NCI-H460 cell line (Tahoe Therapeutics)
